Organism: Homo sapiens
Source: Harmonizome dataset CMAP Signatures of Differentially Expressed Genes for Small Molecules
Set type: small molecule perturbation
Association: gene-small molecule associations by differential expression of gene following small molecule perturbation
Measurement: gene expression by microarray

Increased expression (97):
ARID3B, PRND, DNAJB12, C11orf16, BBOF1, OLFML2A, SLC25A37, ZFYVE9, SQSTM1, CEP152, PIP4K2B, BLZF1, CNR1, VPS13A, ISG20, DNAJB5, FAM76A, EFNB3, SSTR5, CD58, HLCS, C22orf46P, FRMPD1, RBP4, ADCY1,
VAC14, RMND5A, ARMCX4, GPR85, NEIL1, TGM2, PTGDS, MPP3, MARK4, SPOCK2, ZSCAN2, MAGEB2, PTPRB, HNF1B, TRAK1, CDK18, POMT2, ACTL8, SNCAIP, TLE4, ARHGEF1, MTHFR, LARP7, TCL6, LOC157562,
NOX1, SATB2, S100A8, ARFGEF2, MAP3K9, ID4, NRSN2, MON2, MVD, SOX10, DPYSL4, TFEB, MOBP, FOS, CFHR2, CDK20, COL1A1, KCNIP1, CCDC33, ARHGAP33, SLC1A4, SIGLEC15, TBX5, ZNF551, PCDH12,
HCG4, SEMA3F, LMO7, SYNJ2, TMEM209, HDLBP, S100A9, TRPA1, ADAM22, VIPR1, LHX2, TNPO2, DLX2, IGFBP5, PITX2, MYH14, LOC100131532, EPHX2, OAZ3, SLC43A3, HGF, MYCNOS

Decreased expression (95):
ABCA11P AHDC1 ARRB1 ASB7 ATF3 ATP8B1 BCOR C1orf159 C8ORF60 CARD8 CCDC15 CFD CHAC1 CLCN5 COG4 CORO2A CRY2 DAPP1 DDX54 DNAJA4 DNMT3A EOGT EPPK1 ERO1A FAAP24
FGD1 FLT4 GAN GAREM1 GMPR GPR19 GPX2 GRB7 GRPR GSTA4 GTF3C5 HOOK1 IFT81 IL15RA IRAK4 KCNK15 KLC2 KRI1 LOC100287590 LRCH1 LYRM9 MAGEF1 MCOLN3 MMP9 MTMR6
MUC3A MXD3 NEK11 NFE2L3 NKX3-2 NPIPB3 NPY5R NR1H2 ODAD2 PDPR PGPEP1 PLA2G3 PLCB3 PLEKHB1 POLR3D PPIP5K1 PTPN9 PYCR3 R3HCC1L RGP1 RPS17P5 SH2D4A SIRT6 SLC25A23 SLC38A12
SMARCD3 SNHG3 SULT4A1 TAF13 TGFBRAP1 TNS2 TPCN1 TRMT61A TUBA4A VGF WDR4 WWC2 ZBTB22 ZBTB3 ZNF134 ZNF180 ZNF253 ZNF329 ZNF492 ZNF816

Gene list: erythromycin-1510
